# LJP006 MCF10A 3H-GSK-1059615-10

Organism: Homo sapiens
Source: Enrichr library LINCS L1000 Chem Pert
Set type: genes differentially expressed after treatment with a drug or compound
Resource: https://clue.io/

Up-regulated or higher (113):
ABHD4, AKR1C3, ANKRD10, APLP2, ARID5B, ARL6IP5, BCL6, CBLB, CBS, CCNG1, CCNG2, CD59, CDIPT, CDK19, CDKN1B, CFH, CLEC7A, CXCL12, CXCL13, CXCL9, CXCR4, CYP1B1, DEPP1, DHRS3, DOK5,
DUSP22, ENPP2, FARP1, FKBP5, FOXN3, FOXO1, FOXO3, FZD7, GATA3, GBP2, GPX3, GPX4, H1-2, H2AC6, H2BC12, H2BC12L, H2BC5, HBP1, HERPUD1, HLA-DPB1, HNRNPD, HOXA5, HOXC6, ID2, IGFBP5,
IL6R, IRS2, KDM5D, KHDC4, KLF9, KRT7, LEPR, LIMCH1, LOX, LUM, MAF, MAFB, MFAP5, MGP, MKNK2, NEAT1, NFIB, NFKBIA, NNMT, NPC2, NPY1R, NR3C1, NUPR1, OLFM1, OSBPL1A,
PABPC4, PDE4DIP, PDK4, PEBP1, PER1, PIK3IP1, PINK1, PNKP, POSTN, PTK2, RSRP1, SELENOP, SERPINA3, SESN1, SIDT2, SKAP2, SLA, SLC35E2B, SLC38A2, SLC39A14, SOD2, SOX4, SPAG4, STC2, SULF1,
SYNE2, SYNM, TCF4, TCTA, TFPI, THBS2, TLR4, TMT1A, TRPS1, TSC22D3, TXNIP, VCAN, ZBTB16

Down-regulated or lower (129):
- TM4SF1 (transmembrane 4 L six family member 1)
- AQP3 (aquaporin 3 (Gill blood group))
- ID1 (inhibitor of DNA binding 1)
- CTSC (cathepsin C)
- CXCL1 (C-X-C motif chemokine ligand 1)
- MAP2K3 (mitogen-activated protein kinase kinase 3)
- HMGA2 (high mobility group AT-hook 2)
- VWF (von Willebrand factor)
- STEAP1 (STEAP family member 1)
- PPRC1 (PPARG related coactivator 1)
- BHLHE40 (basic helix-loop-helix family member e40)
- IL1B (interleukin 1 beta)
- ADORA2B (adenosine A2b receptor)
- POLR1C (RNA polymerase I and III subunit C)
- CCN1 (cellular communication network factor 1)
- MAFF (MAF bZIP transcription factor F)
- NXT1 (nuclear transport factor 2 like export factor 1)
- TACSTD2 (tumor associated calcium signal transducer 2)
- JUNB (JunB proto-oncogene, AP-1 transcription factor subunit)
- PLAUR (plasminogen activator, urokinase receptor)
- EREG (epiregulin)
- MYC (MYC proto-oncogene, bHLH transcription factor)
- FGFBP1 (fibroblast growth factor binding protein 1)
- EGR3 (early growth response 3)
- HOXA10 (homeobox A10)
- DUSP4 (dual specificity phosphatase 4)
- ETS1 (ETS proto-oncogene 1, transcription factor)
- CAMK2N1 (calcium/calmodulin dependent protein kinase II inhibitor 1)
- KPNA3 (karyopherin subunit alpha 3)
- RRBP1 (ribosome binding protein 1)
- EGR2 (early growth response 2)
- FOSL1 (FOS like 1, AP-1 transcription factor subunit)
- DUSP6 (dual specificity phosphatase 6)
- MALL (mal, T cell differentiation protein like)
- AKAP8 (A-kinase anchoring protein 8)
- BAG3 (BAG cochaperone 3)
- HBEGF (heparin binding EGF like growth factor)
- ODC1 (ornithine decarboxylase 1)
- RRS1 (regulator of ribosome synthesis 1)
- ACTN1 (actinin alpha 1)
- HES1 (hes family bHLH transcription factor 1)
- CEACAM5 (CEA cell adhesion molecule 5)
- TUBB2A (tubulin beta 2A class IIa)
- EMP1 (epithelial membrane protein 1)
- IER2 (immediate early response 2)
- RPP38 (ribonuclease P/MRP subunit p38)
- LCN2 (lipocalin 2)
- WNT5A (Wnt family member 5A)
- IL1RAP (interleukin 1 receptor accessory protein)
- ZFP36L1 (ZFP36 like 1 zinc finger CCCH-type)
- SPRR1A (small proline rich protein 1A)
- TBP (TATA-box binding protein)
- FERMT1 (FERM domain containing kindlin 1)
- KRT4 (keratin 4)
- CRCT1 (cysteine rich C-terminal 1)
- S100A8 (S100 calcium binding protein A8)
- DLC1 (DLC1 Rho GTPase activating protein)
- TNFRSF12A (TNF receptor superfamily member 12A)
- ADRB2 (adrenoceptor beta 2)
- NR4A1 (nuclear receptor subfamily 4 group A member 1)
- EPHA2 (EPH receptor A2)
- SPRY4 (sprouty RTK signaling antagonist 4)
- SPINK5 (serine peptidase inhibitor Kazal type 5)
- C1orf116 (chromosome 1 open reading frame 116)
- LRIG1 (leucine rich repeats and immunoglobulin like domains 1)
- LIF (LIF interleukin 6 family cytokine)
- GPRC5A (G protein-coupled receptor class C group 5 member A)
- ENC1 (ectodermal-neural cortex 1)
- FHL2 (four and a half LIM domains 2)
- DUSP14 (dual specificity phosphatase 14)
- CXCL8 (C-X-C motif chemokine ligand 8)
- RGCC (regulator of cell cycle)
- VAMP8 (vesicle associated membrane protein 8)
- PCP4 (Purkinje cell protein 4)
- IER3 (immediate early response 3)
- CEACAM6 (CEA cell adhesion molecule 6)
- HBD (hemoglobin subunit delta)
- MME (membrane metalloendopeptidase)
- ARHGEF2 (Rho/Rac guanine nucleotide exchange factor 2)
- HMGCS1 (3-hydroxy-3-methylglutaryl-CoA synthase 1)
- PTGDS (prostaglandin D2 synthase)
- PI3 (peptidase inhibitor 3)
- LIMA1 (LIM domain and actin binding 1)
- IGF2BP3 (insulin like growth factor 2 mRNA binding protein 3)
- LEF1 (lymphoid enhancer binding factor 1)
- S100A9 (S100 calcium binding protein A9)
- EGR1 (early growth response 1)
- SPRR2B (small proline rich protein 2B)
- ECM1 (extracellular matrix protein 1)
- RAB38 (RAB38, member RAS oncogene family)
- GTPBP4 (GTP binding protein 4)
- SOX9 (SRY-box transcription factor 9)
- OLFM4 (olfactomedin 4)
- F2RL1 (F2R like trypsin receptor 1)
- CCND2 (cyclin D2)
- NR4A2 (nuclear receptor subfamily 4 group A member 2)
- DUSP5 (dual specificity phosphatase 5)
- SPRR3 (small proline rich protein 3)
- PNP (purine nucleoside phosphorylase)
- JAG1 (jagged canonical Notch ligand 1)
- DUSP7 (dual specificity phosphatase 7)
- HSPA1A (heat shock protein family A (Hsp70) member 1A)
- MAT2A (methionine adenosyltransferase 2A)
- KRT13 (keratin 13)
- PDP1 (pyruvate dehydrogenase phosphatase catalytic subunit 1)
- NOP56 (NOP56 ribonucleoprotein)
- CD9 (CD9 molecule)
- S100A7 (S100 calcium binding protein A7)
- NT5E (5'-nucleotidase ecto)
- GALNT7 (polypeptide N-acetylgalactosaminyltransferase 7)
- PHLDA1 (pleckstrin homology like domain family A member 1)
- HBB (hemoglobin subunit beta)
- SRSF7 (serine and arginine rich splicing factor 7)
- CCND1 (cyclin D1)
- CYB5A (cytochrome b5 type A)
- SLPI (secretory leukocyte peptidase inhibitor)
- H4C3 (H4 clustered histone 3)
- ZYX (zyxin)
- ALDH1A3 (aldehyde dehydrogenase 1 family member A3)
- NOP16 (NOP16 nucleolar protein)
- KLF10 (KLF transcription factor 10)
- S100P (S100 calcium binding protein P)
- PHLDA2 (pleckstrin homology like domain family A member 2)
- PDE8B (phosphodiesterase 8B)
- F3 (coagulation factor III, tissue factor)
- SPRR1B (small proline rich protein 1B)
- DKK3 (dickkopf Wnt signaling pathway inhibitor 3)
- SERPINB2 (serpin family B member 2)
- G0S2 (G0/G1 switch 2)
